# CRCGN011_HEPG2_24H:M20

Organism: Homo sapiens
Source: Harmonizome dataset Carcinogenome Chemical Perturbation Carcinogenicity Signatures
Set type: small molecule perturbation
Association: gene-small molecule perturbation associations by differential expression of gene following small molecule perturbation
Measurement: gene expression by L1000 assay

sodium (e)-2-[4-(dimethylamino)phenyl]diazenesulfonate 10.86 um perturbation at 24 h in HEPG2 (Carcinogenome)

Increased expression (34):
- MLLT11 (MLLT11 transcription factor 7 cofactor)
- CSK (C-terminal Src kinase)
- RPP38 (ribonuclease P/MRP subunit p38)
- CBR3 (carbonyl reductase 3)
- CIAO3 (cytosolic iron-sulfur assembly component 3)
- PNKP (polynucleotide kinase 3'-phosphatase)
- BZW2 (basic leucine zipper and W2 domains 2)
- EVL (Enah/Vasp-like)
- HMOX1 (heme oxygenase 1)
- NUDT9 (nudix hydrolase 9)
- LOC122526780 (uncharacterized LOC122526780)
- CYCS (cytochrome c, somatic)
- GPER1 (G protein-coupled estrogen receptor 1)
- KDM5A (lysine demethylase 5A)
- COL11A1 (collagen type XI alpha 1 chain)
- PIH1D1 (PIH1 domain containing 1)
- BIRC2 (baculoviral IAP repeat containing 2)
- GPATCH8 (G-patch domain containing 8)
- DYNLT3 (dynein light chain Tctex-type 3)
- VGLL4 (vestigial like family member 4)
- JADE2 (jade family PHD finger 2)
- PHF21A (PHD finger protein 21A)
- BAMBI (BMP and activin membrane bound inhibitor)
- SSBP2 (single stranded DNA binding protein 2)
- ABCB6 (ATP binding cassette subfamily B member 6 (LAN blood group))
- PSMB10 (proteasome 20S subunit beta 10)
- PAF1 (PAF1 component of Paf1/RNA polymerase II complex)
- SLC27A5 (solute carrier family 27 member 5)
- IGFBP6 (insulin like growth factor binding protein 6)
- TMEM106B (transmembrane protein 106B)
- KLHL9 (kelch like family member 9)
- LBHD1 (LBH domain containing 1)
- MTERF3 (mitochondrial transcription termination factor 3)
- SLC37A4 (solute carrier family 37 member 4)

Decreased expression (51):
LDHD, GNAS, PPP2R5E, COG2, GDF15, ST6GALNAC2, THAP11, SLC25A13, TARBP1, NGRN, DHRS7, NRIP1, GNA11, PKIG, OXA1L, HHAT, GLOD4, BEX3, PPWD1, GCG, SRD5A3, B3GALT1, EXOC5, PGM1, LRAT,
RTN4, PTPN14, PCDHB3, PLEKHJ1, ZBTB25, TRPA1, PNLIPRP2, CTRL, GRIN2A, CPA1, SPANXB1, GABRA2, GRID2, HYDIN, RIT2, PPT2, ZNF586, ACTR5, GPR176, SRP14, SCTR, TEAD3, SLC25A5, HOXC13, F8A2,
HOXB2
